Gene set: LJP006 LNCAP 24H-mitoxantrone-1.11
Species: Homo sapiens
Database: Enrichr library LINCS L1000 Chem Pert
Set type: genes differentially expressed after treatment with a drug or compound
Resource: https://clue.io/

Up-regulated or higher (131):
ABCA1, AMACR, AMDHD2, AMIGO2, BAMBI, BCL6, BIK, BLCAP, BNIP3L, BTG2, C1QA, C1QB, CASK, CCND2, CD9, CDKN1A, CEMIP2, CLCA2, COL4A5, CST1, CST3, CTSA, CTSB, CXADR, CYFIP2,
DDB2, DEFB1, DHRS2, DUSP1, EGR1, ELF1, ENC1, ENO2, F13A1, FAM162A, FAM169A, FAS, FDXR, FGF13, FILIP1L, FLRT3, FOLR1, FOSL2, GABARAPL1, GABRE, GADD45A, GADD45B, GDF15, GM2A, GOLGA8A,
GOLGA8B, GPNMB, GPR137B, GRN, H1-2, H2AC6, H2BC21, H2BC5, H4C8, HES1, ID2, IDS, IER5, IFI16, IFI27, IGFBP3, JAG1, KCNMA1, KLK5, KRT17, KRT6A, LRP10, LRPAP1, MAF, MAOA,
MDM2, MIR22HG, MLLT11, MVP, NEDD9, NRCAM, OSBPL10, P4HTM, PAWR, PERP, PIK3R1, PLA1A, PLK2, PLXNA1, POLD4, PTN, RALGDS, RARRES1, RASSF2, RBP1, REEP1, RNASE1, RPS27L, RRAGC, RUNX3,
S100A13, S100A2, S100A7, S100A9, SAT1, SCNN1A, SELENOP, SPATA20, SSBP2, STAB1, STK26, STX3, TBX3, TENT5A, TIGAR, TLE1, TNFRSF10B, TNFRSF21, TOP1, TPP1, TRIAP1, TRIB2, TRIM22, WBP4, WSB1,
WT1, XPC, YBX3, YPEL5, ZMAT3, ZNF91

Down-regulated or lower (207):
RAMP3, TSPO, GAL, SIGMAR1, CDC6, SKP2, H2AZ2, UAP1, NTRK2, RRM1, TFF3, KIF20A, FHL1, NDC80, MKI67, TMEM97, SMC2, PLK1, ANP32E, MCM4, IARS1, PYCR1, OIP5, FANCG, EFEMP1,
NFIB, EXO1, TRIP13, UBE2S, PIMREG, NGRN, PSPH, CXCL12, JCHAIN, UCHL1, DTYMK, CEP55, NCAPG, CDC25A, CDKN2C, NEMP1, ARL6IP1, RRM2, DTL, ECT2, CDC20, NCAPH, CAV1, RAD51, UBE2C,
BDH1, DUT, RNASEH2A, MTHFD2, CLIC4, MCM6, SMC4, BUB1, CKLF, SEPTIN11, TTK, LTF, DDAH1, PTMA, HJURP, CCNB1, BLMH, POLE2, MCAM, NCAPD3, STC2, YKT6, ENO1, VRK1, DEPDC1,
TOP2A, NQO1, STMN1, CHEK2, PSAT1, SLC7A11, ADH1B, CENPE, SCD, CDKN3, EBP, KIF15, ASF1B, MYBL2, CIT, ASNS, GINS2, SORD, LDHB, PCK2, GINS1, FANCI, CENPU, RANBP1, RFC5,
SERPINE2, TPX2, MUC5B, CCNB2, HOXC6, IMPA2, H4C3, DSCC1, MCM7, MCM10, MCM3, CFH, RFC3, H2AX, BIRC5, IL7R, KIF11, RPL39L, ADIRF, SERPINA6, ATAD2, HAT1, TIMELESS, ABCA8, CDK1,
MYB, HMMR, EIF4EBP1, CDCA3, CDCA4, ZWINT, LPL, DLGAP5, MCM5, TACC3, NEK2, KIF23, NCAPG2, POLD2, CDT1, IDH2, DHFR, XPOT, ADGRG6, MAD2L1, PBK, PCLAF, KIF18B, CENPA, HMGB1,
PHGDH, RFC2, CCNA2, MYBL1, TK1, CA12, TNFAIP6, RFC4, DCK, NUSAP1, TSPAN13, RHOBTB3, FOXM1, SFRP1, G0S2, ZWILCH, CDC45, SHCBP1, TMPO, PLK4, CENPN, LBR, TFF1, CBS, KIF4A,
GARS1, AK1, GNG11, CFD, GTSE1, CKS1B, CHPT1, HELLS, RNASE4, NUP93, RACGAP1, NPR3, PRIM1, CKS2, CENPF, PPP1R3C, MELK, HMGB2, PTTG1, SHMT2, ADD3, AQP1, LMNB1, ELOVL6, AZGP1,
TUBB, ASPM, PRC1, FEN1, MTHFD1, SPC25, CDK2
